# LJP008 PC3 24H-dasatinib-0.37

Organism: Homo sapiens
Source: Enrichr library LINCS L1000 Chem Pert
Set type: genes differentially expressed after treatment with a drug or compound
Resource: https://clue.io/

Up-regulated or higher (55):
- CEACAM6 (CEA cell adhesion molecule 6)
- MAP3K5 (mitogen-activated protein kinase kinase kinase 5)
- CEACAM7 (CEA cell adhesion molecule 7)
- MARCKS (myristoylated alanine rich protein kinase C substrate)
- EFNA1 (ephrin A1)
- CD59 (CD59 molecule (CD59 blood group))
- LXN (latexin)
- ATP9A (ATPase phospholipid transporting 9A)
- MTUS1 (microtubule associated scaffold protein 1)
- RARRES1 (retinoic acid receptor responder 1)
- POU2AF1 (POU class 2 homeobox associating factor 1)
- PDLIM5 (PDZ and LIM domain 5)
- CYB561 (cytochrome b561)
- TNFSF4 (TNF superfamily member 4)
- MEIS1 (Meis homeobox 1)
- HACD2 (3-hydroxyacyl-CoA dehydratase 2)
- MAP7 (microtubule associated protein 7)
- DDX42 (DEAD-box helicase 42)
- LAPTM4B (lysosomal protein transmembrane 4 beta)
- ANK3 (ankyrin 3)
- P4HTM (prolyl 4-hydroxylase, transmembrane)
- XK (X-linked Kx blood group antigen, Kell and VPS13A binding protein)
- NMRK1 (nicotinamide riboside kinase 1)
- TENT5A (terminal nucleotidyltransferase 5A)
- RGCC (regulator of cell cycle)
- JAM3 (junctional adhesion molecule 3)
- MTSS1 (MTSS I-BAR domain containing 1)
- ABHD4 (abhydrolase domain containing 4, N-acyl phospholipase B)
- SEL1L3 (SEL1L family member 3)
- PCDH9 (protocadherin 9)
- DYNLT3 (dynein light chain Tctex-type 3)
- EHD3 (EH domain containing 3)
- APOD (apolipoprotein D)
- KRT19 (keratin 19)
- TCTA (T cell leukemia translocation altered)
- PLEKHB1 (pleckstrin homology domain containing B1)
- ANPEP (alanyl aminopeptidase, membrane)
- PDCD4 (programmed cell death 4)
- TIMP3 (TIMP metallopeptidase inhibitor 3)
- CCN2 (cellular communication network factor 2)
- PDGFD (platelet derived growth factor D)
- CPT1A (carnitine palmitoyltransferase 1A)
- SLC4A4 (solute carrier family 4 member 4)
- ATP2A3 (ATPase sarcoplasmic/endoplasmic reticulum Ca2+ transporting 3)
- TSPAN13 (tetraspanin 13)
- C5 (complement C5)
- ETV1 (ETS variant transcription factor 1)
- AQP3 (aquaporin 3 (Gill blood group))
- HEY1 (hes related family bHLH transcription factor with YRPW motif 1)
- SFRP1 (secreted frizzled related protein 1)
- H2BC5 (H2B clustered histone 5)
- DUSP4 (dual specificity phosphatase 4)
- CLMN (calmin)
- SYT1 (synaptotagmin 1)
- WDTC1 (WD and tetratricopeptide repeats 1)

Down-regulated or lower (40):
- AP1S2 (adaptor related protein complex 1 subunit sigma 2)
- CCDC86 (coiled-coil domain containing 86)
- CCL20 (C-C motif chemokine ligand 20)
- CENPU (centromere protein U)
- CST6 (cystatin E/M)
- CSTA (cystatin A)
- DPYSL2 (dihydropyrimidinase like 2)
- EMP3 (epithelial membrane protein 3 (MAM blood group))
- FADS1 (fatty acid desaturase 1)
- FHL1 (four and a half LIM domains 1)
- FLG (filaggrin)
- FOSL1 (FOS like 1, AP-1 transcription factor subunit)
- FSTL1 (follistatin like 1)
- GLI2 (GLI family zinc finger 2)
- GLIPR1 (GLI pathogenesis related 1)
- GPM6B (glycoprotein M6B)
- HSPB8 (heat shock protein family B (small) member 8)
- IFI27 (interferon alpha inducible protein 27)
- IFI44L (interferon induced protein 44 like)
- IGFBP3 (insulin like growth factor binding protein 3)
- IL1RN (interleukin 1 receptor antagonist)
- IL32 (interleukin 32)
- MYBPC1 (myosin binding protein C1)
- NCF2 (neutrophil cytosolic factor 2)
- NEB (nebulin)
- NIBAN1 (niban apoptosis regulator 1)
- NMU (neuromedin U)
- PACSIN3 (protein kinase C and casein kinase substrate in neurons 3)
- POLR2I (RNA polymerase II subunit I)
- SNX7 (sorting nexin 7)
- SORD (sorbitol dehydrogenase)
- STMN1 (stathmin 1)
- TCFL5 (transcription factor like 5)
- TNFRSF11B (TNF receptor superfamily member 11b)
- TPSAB1 (tryptase alpha/beta 1)
- TPSB2 (tryptase beta 2)
- TYRP1 (tyrosinase related protein 1)
- VCAN (versican)
- WNT5A (Wnt family member 5A)
- ZMYM2 (zinc finger MYM-type containing 2)
